Organism: Homo sapiens
Source: Harmonizome dataset CM4AI KOLF21J CRISPRi Gene Perturbation Atlas
Set type: gene perturbation
Association: gene-gene perturbation associations by differential expression of gene A following perturbation of gene B
Measurement: gene expression by RNA-seq

Increased expression (176):
EVI2A, ALDOB, CLEC9A, LTB4R2, DNAAF1, DQX1, PVRIG, PRR4, KLF4, ANGPTL5, CYP2J2, PSMA8, FAM177B, MYH7B, NWD2, NHLRC1, TEX29, EBF3, CD177, SLC36A2, KCNJ9, NMBR, NOTUM, HPR, OLAH,
GRXCR1, IRF8, PTTG2, PCDHA3, DMP1, MS4A6E, SOX1, LCN15, MS4A18, OCM2, SSTR5, KCNJ5, CCL5, GSTM5, DUSP10, SLC25A41, HGF, IGFL3, IGFL2, XAF1, TREM2, ALB, OR51L1, OR51B2, XKR3,
ASB5, ABCC11, TBC1D3L, VN1R1, H2BC1, H3-5, WDR97, VXN, GARIN6, GSG1L2, POU2AF2, CALHM4, C1orf232, MYL10, ABCA9, MLANA, SCRT1, AWAT1, LOC124909439, MYH15, MIP, RNF113B, CFAP45, IL1R2, FMR1NB,
TIMD4, ZNF683, CCDC42, NDP, CSAG1, TMEM276-ZFTRAF1, CRYGA, DKK4, KCNN4, C5AR2, MAEL, NUTM2A, CHRM4, IL19, CLCA1, THBD, PIK3R6, NNMT, PLA1A, VWA3B, TDRD10, TCEA3, SHOX2, OTC, KCNK4,
CRYBB3, TMEM132E, PCDHGB1, OR9Q1, HTR2A, DMTN, KLF2, ALLC, MEPE, WFDC13, KCNK7, ZNF831, ASGR2, SRD5A2, BMP3, PRDM12, PRDM13, MMP20, BTG4, LY6G6C, RPEL1, IGIP, KLK11, NLRP9, FGF21,
SST, RELN, TPRX1, TBX2, SLC10A6, MAS1, OIT3, MESP1, CRTAM, GLE1, RANBP1, HRH1, PLCXD3, CRYGB, FBLN7, CPSF1, MBD6, CUZD1, MRPL11, PSMB4, COX6C, ASF1A, EFNA4, ABRAXAS1, VILL,
OAS3, HMGN2, PRR19, ABRAXAS2, CLDN7, SLC25A34, RPRM, PSMD12, TOMM22, LAMA3, TEX264, DCTN3, CACYBP, GMFB, EEF1AKMT3, ZNF341, SLC25A42, AMZ2, HAUS4, RPL23A, VAV3, PRDX1, STX17, HSPA5, MAGOH,
C2orf69

Decreased expression (106):
- SPEF2 (sperm flagellar and cilia associated 2)
- FBP2 (fructose-bisphosphatase 2)
- PON3 (paraoxonase 3)
- HLA-DOB (major histocompatibility complex, class II, DO beta)
- NHLH1 (nescient helix-loop-helix 1)
- TLDC2 (TBC/LysM-associated domain containing 2)
- PDZD9 (PDZ domain containing 9)
- ALDH8A1 (aldehyde dehydrogenase 8 family member A1)
- ADAM20 (ADAM metallopeptidase domain 20)
- SMTNL1 (smoothelin like 1)
- RNF222 (ring finger protein 222)
- GDF6 (growth differentiation factor 6)
- ADIRF (adipogenesis regulatory factor)
- TBC1D28 (TBC1 domain family member 28)
- DRICH1 (aspartate rich 1)
- GPAT2 (glycerol-3-phosphate acyltransferase 2, mitochondrial)
- BTLA (B and T lymphocyte associated)
- RGPD3 (RANBP2 like and GRIP domain containing 3)
- KCNJ8 (potassium inwardly rectifying channel subfamily J member 8)
- SLC26A4 (solute carrier family 26 member 4)
- LONRF2 (LON peptidase N-terminal domain and ring finger 2)
- LTBP2 (latent transforming growth factor beta binding protein 2)
- LGALS9 (galectin 9)
- CCR6 (C-C motif chemokine receptor 6)
- GYS2 (glycogen synthase 2)
- C1QL3 (complement C1q like 3)
- PTGDS (prostaglandin D2 synthase)
- PTGDR (prostaglandin D2 receptor)
- NECTIN4 (nectin cell adhesion molecule 4)
- C22orf31 (chromosome 22 open reading frame 31)
- SNX31 (sorting nexin 31)
- OLFML1 (olfactomedin like 1)
- ERICH6B (glutamate rich 6B)
- CASQ1 (calsequestrin 1)
- PTPN20 (protein tyrosine phosphatase non-receptor type 20)
- GSDMA (gasdermin A)
- GIPC3 (GIPC PDZ domain containing family member 3)
- GPR12 (G protein-coupled receptor 12)
- AMIGO1 (adhesion molecule with Ig like domain 1)
- CLIC5 (CLIC family member 5)
- FNDC9 (fibronectin type III domain containing 9)
- SPI1 (Spi-1 proto-oncogene)
- MAGEB17 (MAGE family member B17)
- FAM222A (family with sequence similarity 222 member A)
- ADRA1A (adrenoceptor alpha 1A)
- TRIM38 (tripartite motif containing 38)
- LRP1 (LDL receptor related protein 1)
- TMOD1 (tropomodulin 1)
- MEX3C (mex-3 RNA binding family member C)
- APOBEC2 (apolipoprotein B mRNA editing enzyme catalytic subunit 2)
- ARHGAP33 (Rho GTPase activating protein 33)
- SART3 (spliceosome associated factor 3, U4/U6 recycling protein)
- USP2 (ubiquitin specific peptidase 2)
- STC1 (stanniocalcin 1)
- CFAP144 (cilia and flagella associated protein 144)
- SH3RF2 (SH3 domain containing ring finger 2)
- LTC4S (leukotriene C4 synthase)
- CRIP2 (cysteine rich protein 2)
- NODAL (nodal growth differentiation factor)
- IFITM2 (interferon induced transmembrane protein 2)
- SLC2A8 (solute carrier family 2 member 8)
- TSPYL4 (TSPY like 4)
- ZBTB25 (zinc finger and BTB domain containing 25)
- LRRIQ4 (leucine rich repeats and IQ motif containing 4)
- RAVER2 (ribonucleoprotein, PTB binding 2)
- H2AC4 (H2A clustered histone 4)
- RFTN1 (raftlin, lipid raft linker 1)
- ZNF70 (zinc finger protein 70)
- RAP2B (RAP2B, member of RAS oncogene family)
- CFAP44 (cilia and flagella associated protein 44)
- OSBPL6 (oxysterol binding protein like 6)
- PLEKHA2 (pleckstrin homology domain containing A2)
- DHTKD1 (dehydrogenase E1 and transketolase domain containing 1)
- PLAC1 (placenta associated 1)
- PEDS1 (plasmanylethanolamine desaturase 1)
- CKMT1A (creatine kinase, mitochondrial 1A)
- SEC16A (SEC16 homolog A, endoplasmic reticulum export factor)
- MYH11 (myosin heavy chain 11)
- VCF1 (VCP nuclear cofactor family member 1)
- STK36 (serine/threonine kinase 36)
- BCCIP (BRCA2 and CDKN1A interacting protein)
- ATN1 (atrophin 1)
- HS3ST4 (heparan sulfate-glucosamine 3-sulfotransferase 4)
- SAP25 (Sin3A associated protein 25)
- PIGQ (phosphatidylinositol glycan anchor biosynthesis class Q)
- MMP21 (matrix metallopeptidase 21)
- LYNX1 (Ly6/neurotoxin 1)
- SLC37A2 (solute carrier family 37 member 2)
- RAPGEF1 (Rap guanine nucleotide exchange factor 1)
- CDC25B (cell division cycle 25B)
- STUB1 (STIP1 homology and U-box containing protein 1)
- RARB (retinoic acid receptor beta)
- WNT3A (Wnt family member 3A)
- TINCR (TINCR ubiquitin domain containing)
- LRRTM2 (leucine rich repeat transmembrane neuronal 2)
- ALKAL2 (ALK and LTK ligand 2)
- USP19 (ubiquitin specific peptidase 19)
- DNAH2 (dynein axonemal heavy chain 2)
- MBNL2 (muscleblind like splicing regulator 2)
- GMPR2 (guanosine monophosphate reductase 2)
- UBE2B (ubiquitin conjugating enzyme E2 B)
- MRPL58 (mitochondrial ribosomal protein L58)
- ZBTB41 (zinc finger and BTB domain containing 41)
- QSER1 (glutamine and serine rich 1)
- MSANTD7 (Myb/SANT DNA binding domain containing 7)
- SPN (sialophorin)

Gene list: EYA2
EYA transcriptional coactivator and phosphatase 2. This gene encodes a member of the eyes absent (EYA) family of proteins. The encoded protein may be post-translationally modified and may play a role in eye development. A similar protein in mice can act as a transcriptional activator. Alternative splicing results in multiple transcript variants, but the full-length natures of all of these variants have not yet been determined. [provided by RefSeq, Jul 2009] (NCBI Entrez Gene Database, 2139)
